CELSR3
Homo sapiens, CM4AI KOLF21J CRISPRi Gene Perturbation Atlas, Harmonizome

Up-regulated genes (231):
ABCA8, ADAM33, ADIG, AGAP1, AGTR1, ALG10B, ALG5, ALKBH1, ALKBH7, ANXA1, ARGFX, ARHGDIG, ART4, ASB15, ASTL, ATP13A4, ATP2B1, AZGP1, BOLL, BSX, C1orf87, C20orf204, C2orf78, C4orf50, C7orf57,
C9, CALCA, CAMK2B, CARD9, CASQ2, CCDC187, CCDC27, CCDC86, CCR3, CD36, CDCA8, CDCP2, CDH6, CERK, CHD8, CHIA, CHRM1, CHRNG, CLCN1, CLEC9A, CMTM5, COLEC10, COX8C, CRYBB2, CTSF,
CYP2C19, DEMA1, DENND4C, DLK2, DLL4, DNAJC5G, DQX1, ELAVL4, ELOVL1, ENDOU, ENTPD3, F2RL3, FAM177B, FAM187B, FAM222A, FAM53A, FAM81B, FAM90A26, FAM9B, FANCI, FGF4, FGF6, FGF7, FSD2, FXYD2,
GATA1, GATA5, GBA3, GDF9, GJB5, GLOD5, GLT6D1, GLYATL1B, GNRH2, GOLGA6A, GOLGA8K, GPBAR1, GPR21, GPX7, GTF2F2, H2BC3, HK3, HMGCLL1, HMGN4, HRG, HSD17B8, HTD2, HTR2B, IFIT1B, IGSF9B,
IL19, ISLR, ITGAM, KCNK10, KCNK16, KCNK9, KIF1B, KLK6, KLRF1, KRT17, LCN2, LGI3, LGSN, LIFR, LITAFD, LRRC10B, LRRC43, LRRN4, LTBP2, LY6G6D, LY6L, MBOAT4, MET, MMD2, MST1R,
MYEOV, NFE2, NKAIN2, NNMT, NOX1, NPAS4, NPFFR1, NPY2R, NR5A1, NT5C1A, NTRK1, OR2AG1, OR4D2, OR51M1, OR52N4, OR6C74, P2RX3, PCDHA11, PCDHAC1, PDCD1, PDE6A, PECR, PGLYRP1, PIDD1, PIK3R3,
PIWIL3, PLA1A, PLCL2, PLEK2, PLEKHG7, PPBP, PRH2, PRICKLE4, PTPN20, PTPN5, PURG, PXT1, RAB7A, RABL6, RAMP1, RFPL3, RGL4, RGPD2, RGPD3, RGPD4, RGS11, RGS9BP, RIN3, RNF113B, RPA4,
RRH, RSPO2, RTP3, RUSC1, SERPINA10, SH2D6, SH3TC2, SHBG, SHROOM2, SIRPB1, SLA, SLC22A11, SLC23A3, SLC32A1, SLC38A3, SLC46A2, SLCO3A1, SMIM36, SPATA31G1, SPINK13, SPOCK2, SPPL3, STAM, STARD6, STKLD1,
SULT1A3, SUN3, SUSD2, TAS2R46, TBC1D3L, TCF7, TFEC, TGS1, THBS4, TLDC2, TMEM151A, TMPRSS11D, TNFRSF19, TRMT2A, TRPM2, TRPV6, TSEN2, TTLL8, TWIST1, UBXN10, UGDH, UNC45A, USH1G, WFDC8, XRN1,
YOD1, ZCCHC12, ZMAT1, ZNF358, ZNF589, ZNF90
